# CRCGN014_HEPG2_24H:K07

Organism: Homo sapiens
Source: Harmonizome dataset Carcinogenome Chemical Perturbation Carcinogenicity Signatures
Set type: small molecule perturbation
Association: gene-small molecule perturbation associations by differential expression of gene following small molecule perturbation
Measurement: gene expression by L1000 assay

acetamide 41.6 um perturbation at 24 h in HEPG2 (Carcinogenome)

Increased expression (13):
UBQLN2, EPHB2, MYLK, NUDT9, MAP7, TIMM22, SMIM40, CHN1, TBXA2R, ABHD6, SMARCD2, ADAM10, ZNF83

Decreased expression (12):
ZNF586 CCNB2 ST6GALNAC2 KDM3A PEG10 CCDC86 TLR4 BUB1B DERA DDX3Y SCAND1 FKBP4
